Organism: Homo sapiens
Source: Enrichr library RNAseq Automatic GEO Signatures Human
Set type: genes differentially expressed between conditions of a GEO RNA-seq study

Up-regulated or higher (250):
RBKS, CKS2, MAFF, TMEM158, TRIB1, PRC1, ADAMTS4, CCDC85B, BAK1, BIRC5, R3HDM4, SAT1, LONRF1, PTP4A1, FBXO27, NR4A1, TPM4, QPCT, HK2, RP11-423H2.1, KIF20A, MZT1, ADI1, SLC4A7, HSPA4,
CYCS, LRRC8A, TUBA1C, GLA, CDC20, CDV3, EREG, AKIRIN1, STK40, NHSL1, SEC24A, CDKN1A, COTL1, CARD16, CCN1, ABL2, EFHD2, NTSR1, VASP, SLC39A8, NFKBIA, CCNA2, RGMB, EHD1, PFKFB3,
SNRPB, ETV4, MCL1, FHL2, PLAUR, CCNB1, ALYREF, NPTX1, CH507-42P11.8, DUSP1, NPM3, YRDC, NFKB2, TNFAIP3, CEBPB, CD274, CDKN3, CCDC71L, CKMT1A, SLC25A25, PAK4, NUAK2, NAV2, MLLT11, ARG2,
GRAMD1B, AL513523.2, HSD3B7, SARNP, GAL, SMS, CD68, ELOC, NECTIN2, CREM, SERPINE1, ERO1A, SNAPC2, AC012512.1, NUF2, UBE2V2, PLK1, THSD1, PSMB2, SOX8, TUBA1B, MCM6, TNFRSF6B, RRM2, GADD45A,
ERCC1, CSF3, GJB3, SLC44A3-AS1, PSMB3, RFWD3, GRK6, KCTD5, CBX6, GMPS, SLX9, KDM6B, GPR3, AFAP1, RBM15B, FOSL1, PFKP, CDCP1, RRAS2, SNRPC, HMGA1, CLDN1, RRP7A, PPIF, EGR3,
LRRC59, PNP, EIF4A1, SPATA2, HNRNPAB, AL513523.1, CARD10, TIMP1, OXTR, GLTP, PSMB6, KIF2C, SOD2, KPNA4, SCML2, JOSD1, HJURP, LPXN, SLC16A3, F2RL1, DDIT4L, EGR1, POLR3G, CKS1B, ASNSD1,
TOE1, ZC3H12A, DUSP9, NIPAL4, CTXN1, MT1A, SH3BGRL3, FJX1, SRM, AK6, IRAK2, LYPLA1, SRGN, ZDHHC18, MT2A, MMP1, UBE2S, LYAR, EMP1, STC1, TSPAN9, DNTTIP1, TFRC, SRP54, AREG,
CASP1, TSPO, BTG3, NPAS1, CDH5, CXCL1, IER3, CXCL8, THOC3, PFDN2, FSCN1, DDAH1, WDR18, TM4SF1, MAP2K3, SMURF2, RASL11A, TUBB6, DUSP2, BZW1, TMEM201, CTNNAL1, TRIB3, MAK16, EIF4EBP1,
FOXD1, UBE2M, SF3B6, BZW1P2, NES, SHC1, DUSP5, S100A16, SLC2A3, B3GNT5, APIP, SRF, TRMT10C, GLDC, AIDA, RTN2, VPS37B, GANAB, STAT3, UBE2C, HIC1, VGF, CLNS1A, DCUN1D5, MALSU1,
NAA15, NRIP3, ADGRG1, LHX1, MAD2L1, CTSL, ZNF787, ZYX, AKR1C1, PTTG1, AP1M1, NAMPT, RFLNB, SOX13, CAMK1, SPOCD1, SERPINB9, SKP2, JUN, CDCA4, IL13RA2, FABP5, CITED4, ENTREP3, MIF

Down-regulated or lower (250):
ABAT, ABCA7, ABLIM1, AC007325.2, AC096949.1, AC240274.1, ACLY, ACTR10, AHNAK2, ALDH1L2, ALDH5A1, ALDH6A1, ANTXR1, APBB3, ARL6IP5, ARSD, ASH1L, ATF2, ATOSA, ATP9A, BICRAL, BMPR1A, BMPR2, BPTF, BRAF,
BRINP3, BTBD8, C6orf89, CALCOCO1, CARF, CCDC88B, CCNG2, CCNL2, CDC42SE2, CDS2, CELSR2, CGGBP1, CLCC1, CLCN5, CLCN6, CLK1, CLK2, CPT1A, CRYBG3, CUEDC1, CYFIP2, CYP27C1, CYP2U1, CYP4V2, DAAM1,
DCAF5, DDX17, DENND5B, DGLUCY, DHX40, DMXL2, DNAJC13, DPYSL2, DTX3, DUXAP9, EFCAB14, EGFR, EIF4A2, ELMOD2, ERAP1, ETNK1, FAM107B, FAM111A, FAM13B, FAM217B, FAM234A, FAXDC2, FSTL1, GALT, GOLGA8N,
GRIN2C, GSN, GTF2IP20, H2AC18, HAUS5, HERC2P2, HERC2P3, HIPK3, IFT80, IGSF3, IKBKB, IKZF2, INTS3, ITGA6, ITPRID2, ITSN1, IZUMO4, KANK4, KAT2B, KCNK6, KCTD15, KCTD7, KIF1A, KIFC2, KLF9,
KLHL24, KRT15, KRT80, L3MBTL1, LAMB2, LBHD1, LMBRD1, LONRF2, LPIN3, LTN1, MAGED4, MAGED4B, MAGT1, MAML1, MAP3K12, MARF1, MBTD1, MEF2A, MICAL2, MINDY2, MNMIP1, MSI2, MSRB3, MTMR11, MYO18A,
MYPN, NAB1, NBPF1, NBPF11, NEBL, NIPA1, NPHP3, NSF, NSUN5P1, NXPE3, OGDHL, ORAI3, P2RX6, PAN2, PARP4, PCDH18, PCDHGC3, PCMTD2, PGPEP1, PHACTR4, PHC1, PIGH, PIK3R3, PIP4K2B, PLEKHA2,
PLEKHA7, PLPP6, PLXNA3, PLXNB2, PLXNB3, PM20D2, PMP22, PNMA2, POLI, PPARA, PPFIBP2, PRODH, PRRG4, PTK7, RAD52, RAPGEF1, RGL4, RNF144A, RNF207, ROCK1, RP11-632K20.7, RP4-800G7.2, RPAP2, RSRP1, SAMTOR,
SASH1, SAV1, SCD, SEC31B, SEL1L, SEPTIN11, SERINC5, SESN3, SGPL1, SHOX2, SKIC3, SLC12A9, SLC22A5, SLC2A11, SLC2A12, SLC35B4, SLC35D1, SLC39A10, SLC44A5, SLC47A1, SNX19, SORT1, SPAG9, SPIN3, STAG3L5P,
STK36, STK38L, STS, STXBP5, SUPT16H, SWAP70, SYNJ2BP, SYTL1, TBC1D20, TBC1D5, TBCK, THUMPD1, TIA1, TLE2, TM4SF18, TMEM184C, TMOD2, TOGARAM1, TP53INP1, TP63, TPCN1, TRIM2, TSPAN1, TTC17, TTC3P1,
TTLL3, TXNDC5, VOPP1, VPS26B, VPS8, WASF1, WASH5P, WASHC2C, WBP1, WDR19, YPEL2, ZBED6, ZBTB25, ZDHHC8BP, ZFHX3, ZMAT1, ZNF117, ZNF251, ZNF33A, ZNF33B, ZNF404, ZNF528, ZNF550, ZNF577, ZNF76

Gene set: Image Based Adenocarcinoma Pdac GSE75797 2
Study: GSE75797
